# Pexidartinib (hydrochloride)_SW 1271

Organism: Homo sapiens
Source: Harmonizome dataset Tahoe Therapeutics Tahoe 100M Perturbation Atlas
Set type: drug perturbation
Association: gene-drug perturbation associations by differential expression of gene following drug perturbation
Measurement: gene expression by RNA-seq

Pexidartinib (hydrochloride) perturbation in SW 1271 cell line (Tahoe Therapeutics)

Increased expression (100):
- CD44 (CD44 molecule (IN blood group))
- LDHA (lactate dehydrogenase A)
- TOP2A (DNA topoisomerase II alpha)
- DSCAM (DS cell adhesion molecule)
- DNER (delta/notch like EGF repeat containing)
- ZNF292 (zinc finger protein 292)
- AKAP13 (A-kinase anchoring protein 13)
- FNDC3B (fibronectin type III domain containing 3B)
- IGFBP3 (insulin like growth factor binding protein 3)
- NUP58 (nucleoporin 58)
- ABL1 (ABL proto-oncogene 1, non-receptor tyrosine kinase)
- UACA (uveal autoantigen with coiled-coil domains and ankyrin repeats)
- KIAA1328 (KIAA1328)
- PABPC1 (poly(A) binding protein cytoplasmic 1)
- ITGB1 (integrin subunit beta 1)
- ATP13A3 (ATPase 13A3)
- ERO1A (endoplasmic reticulum oxidoreductase 1 alpha)
- EEF2 (eukaryotic translation elongation factor 2)
- CHD1 (chromodomain helicase DNA binding protein 1)
- PDE4D (phosphodiesterase 4D)
- NEDD4 (NEDD4 E3 ubiquitin protein ligase)
- GAPDH (glyceraldehyde-3-phosphate dehydrogenase)
- CKAP5 (cytoskeleton associated protein 5)
- ERRFI1 (ERBB receptor feedback inhibitor 1)
- PYGL (glycogen phosphorylase L)
- TAS2R14 (taste 2 receptor member 14)
- SMC4 (structural maintenance of chromosomes 4)
- ATXN1 (ataxin 1)
- TBC1D5 (TBC1 domain family member 5)
- HJURP (Holliday junction recognition protein)
- HILPDA (hypoxia inducible lipid droplet associated)
- KIF5B (kinesin family member 5B)
- ANLN (anillin, actin binding protein)
- CENPF (centromere protein F)
- ARHGEF12 (Rho guanine nucleotide exchange factor 12)
- KIAA1958 (KIAA1958)
- MKI67 (marker of proliferation Ki-67)
- CKAP2 (cytoskeleton associated protein 2)
- METTL15 (methyltransferase 15, mitochondrial 12S rRNA N4-cytidine)
- SPTBN1 (spectrin beta, non-erythrocytic 1)
- WAC (WW domain containing adaptor with coiled-coil)
- SMAD3 (SMAD family member 3)
- DIAPH3 (diaphanous related formin 3)
- ATRN (attractin)
- PLOD2 (procollagen-lysine,2-oxoglutarate 5-dioxygenase 2)
- MTREX (Mtr4 exosome RNA helicase)
- TPX2 (TPX2 microtubule nucleation factor)
- CEP250 (centrosomal protein 250)
- MGAT5 (alpha-1,6-mannosylglycoprotein 6-beta-N-acetylglucosaminyltransferase)
- ELL2 (elongation factor for RNA polymerase II 2)
- MYH9 (myosin heavy chain 9)
- BASP1 (brain abundant membrane attached signal protein 1)
- AFDN (afadin, adherens junction formation factor)
- ANKRD28 (ankyrin repeat domain 28)
- DGKD (diacylglycerol kinase delta)
- ENO1 (enolase 1)
- CFH (complement factor H)
- VIM (vimentin)
- ARL6IP1 (ARL6 interacting reticulophagy regulator 1)
- GBE1 (1,4-alpha-glucan branching enzyme 1)
- VPS13C (vacuolar protein sorting 13 homolog C)
- PRPF40A (pre-mRNA processing factor 40A)
- SMYD3 (SET and MYND domain containing 3)
- SLC20A1 (solute carrier family 20 member 1)
- BIRC3 (baculoviral IAP repeat containing 3)
- PRP4K (pre-mRNA processing factor kinase PRP4K)
- ATP2B1 (ATPase plasma membrane Ca2+ transporting 1)
- ERC2 (ELKS/RAB6-interacting/CAST family member 2)
- CAPRIN1 (cell cycle associated protein 1)
- ANKRD17 (ankyrin repeat domain 17)
- SUGP2 (SURP and G-patch domain containing 2)
- MARCHF6 (membrane associated ring-CH-type finger 6)
- OXSR1 (oxidative stress responsive kinase 1)
- ESYT2 (extended synaptotagmin 2)
- ARRDC3 (arrestin domain containing 3)
- BIRC6 (baculoviral IAP repeat containing 6)
- CAPRIN2 (caprin family member 2)
- PCBP2 (poly(rC) binding protein 2)
- PDE8A (phosphodiesterase 8A)
- CBFA2T2 (CBFA2/RUNX1 partner transcriptional co-repressor 2)
- ANKRD36 (ankyrin repeat domain 36)
- RAD51B (RAD51 paralog B)
- KIF20B (kinesin family member 20B)
- CUL3 (cullin 3)
- SLC35F2 (solute carrier family 35 member F2)
- NF1 (neurofibromin 1)
- NCKAP1 (NCK associated protein 1)
- ASPM (assembly factor for spindle microtubules)
- APOLD1 (apolipoprotein L domain containing 1)
- ANP32A (acidic nuclear phosphoprotein 32 family member A)
- CENPE (centromere protein E)
- TTK (TTK protein kinase)
- HMMR (hyaluronan mediated motility receptor)
- TUBB (tubulin beta class I)
- NCOR1 (nuclear receptor corepressor 1)
- SGO2 (shugoshin 2)
- RAD18 (RAD18 E3 ubiquitin protein ligase)
- UBQLN1 (ubiquilin 1)
- RB1 (RB transcriptional corepressor 1)
- PIKFYVE (phosphoinositide kinase, FYVE-type zinc finger containing)

Decreased expression (100):
TPT1, AHNAK, INTS6, ZSWIM6, HMGA2, SLC38A2, RPLP1, PTMA, PRSS23, RIGI, SVIL, FUS, DST, KCNMA1, TMSB10, SOD2, SDC4, HSPA5, ZNF609, TRIM44, AGAP1, SPOCK1, IER3, RAI14, KPNA4,
AKAP12, S100A9, SPATS2L, PTPRK, VCL, TIMP1, SKIL, EXT1, PEAK1, ETFA, HERC4, POTEF, ARHGEF28, HSP90B1, EIF4G3, DPYD, NAV3, TBL1XR1, PCNX2, NINL, MTHFD1L, SP100, SERPINB1, AK1, TAF15,
TAOK1, BMPR2, TRIP12, ANXA2, RPL36AL, ASH1L, ASAP2, SEPTIN9, BICD1, COLEC11, PARP14, CMIP, N4BP2L2, PRR16, LMNA, KLHL29, HS2ST1, ATG7, PMAIP1, H1-0, ABR, ITGA6, BRIP1, CCNYL1, PLEKHA5,
CCND1, PIAS1, FOXK1, SERPINE2, VDAC1, SEMA3A, SEM1, PHF14, NUFIP2, ANKLE2, PARD3, KIAA0319L, NEDD4L, ITGA2, CLIC4, CTDSPL, TMEM44, MED17, PHACTR4, PERP, PRKACB, MAML2, HSPA9, PTGES3, CSNK1A1
